Organism: Homo sapiens
Source: Harmonizome dataset CMAP Signatures of Differentially Expressed Genes for Small Molecules
Set type: small molecule perturbation
Association: gene-small molecule associations by differential expression of gene following small molecule perturbation
Measurement: gene expression by microarray

Increased expression (99):
ACTG2 ADAM22 ADAM3A ADGRB2 ADPRH AK2 APOBEC2 ARHGAP28 ARNT2 ARVCF AURKC B3GNT4 BAIAP3 BCL2L10 BDKRB2 CACNB1 CARTPT CASP5 CD8B CFAP70 CFLAR CLEC4A CLMN DBF4B DNAJB5
DUSP9 EHMT1 ELSPBP1 FCER1A FLOT1 FOXP3 GALNT3 GP6 HAP1 HLA-DPA1 HNF1B HTR3B ICOSLG INHA ITIH2 KCNE2 KDM4B KLF12 KLF13 KRTAP9-9 LDB3 LILRB3 LRRFIP1 LRRN3 MAP2
MBL2 MLLT10 MTMR7 MUC4 MUC5AC MYEF2 MYRF NEK9 OLFM1 PAX5 PDE4DIP PDLIM4 PHLDB1 PKLR PLEKHS1 RAB3D RASA3 RERE RETREG1 RGS7 RS1 RSPH14 RUNX1 SCUBE3 SLC11A1
SLC34A2 SMO SNCA SNTB1 SNX13 SRP72 STC1 SYDE1 SYT13 TADA3 TBX6 TGFB2 THOC5 TLR1 TLX2 TMEM63A TNP2 TRIM10 TRIM31 TYMP TYMS UBXN1 UCP1 ZNF235

Decreased expression (98):
ACBD4, ALDH2, ARHGEF28, ARID3B, ASPSCR1, ATAD5, B3GNT2, C14orf93, C9orf40, CBX7, CCDC85C, CD82, CHAC1, CLDN1, CLDN14, CNGA1, CNNM4, CPLANE1, DBNDD1, DDX31, DEPTOR, DRC4, DRC9, DTX2, ENTPD7,
ERCC2, FBXL7, FGD1, GMIP, GMPR, GPC3, H2AJ, H2BC15, HDAC7, HIVEP3, HOXA1, HOXA4, HOXC10, IGSF3, INO80D, IQSEC2, JHY, KATNBL1, KIAA0232, KIAA1549L, KIF13B, LAX1, LMTK1, LRFN3, MANEA,
MCC, MED22, MEFV, MFSD6, MINDY3, MTERF4, MYO1F, NEK11, NUP62CL, NXPE3, PARM1, PC, PDE6C, PGGT1B, PLXNA3, PRSS53, PSMB9, RARS1, REV3L, RIBC2, RPH3AL, RRAGB, SELENOP, SEMA4D, SENP7,
SERPINB2, SIX3, SLC46A3, SMG1, SMR3A, STON1, SYNPO, TCTN1, TEDC2, TENM1, TIMM50, TLR2, TMEM212, TTLL1, TUBA4B, USB1, USP5, WDR46, XAB2, ZBTB10, ZNF141, ZNF510, ZNF529

Set: bemegride-6668
